Set: PTK7 knockdown 96h HT29
Species: Homo sapiens
Database: Enrichr library L1000 Kinase and GPCR Perturbations
Set type: genes differentially expressed after knockdown, knockout, mutation or overexpression of the named gene
Resource: https://clue.io/

Up-regulated or higher (300):
AAAS ABCC2 ABCF2 ABHD18 ABO ACAT1 ACIN1 ADAM30 AHCYL1 AKAP3 ANKLE2 APOL2 AREL1 ARNT ATP5F1B ATP5ME BBS1 BHMT2 BIN3-IT1 BORCS8 BRAF BRF1 C1orf116 C9 CABP5
CBL CCDC106 CCDC86 CCDC9 CCNT1 CCR6 CCT8L2 CEP68 CFAP70 CHERP CHMP1B CHRNA6 CLCN4 CLDN16 CLEC16A CLEC1B CLEC4E CNOT3 COL19A1 COMMD9 CRK CSF3R CST6 CST8 CXCL9
DAXX DBNDD1 DDX49 DEF8 DFFB DGCR11 DHX38 DIAPH1 DIAPH2-AS1 DLX6 DNAJC6 DPF3 DSE DUSP7 DYNC1LI2 DYRK1B EAPP EGOT EIF2B3 ELL ELL2 EPB41L5 EXTL2 F12 FCER1A
FCER2 FCGR2A FDXR FHL5 FKBP8 FKRP FLJ11710 FLNB FNDC8 FOXD3 FRMD8 FZR1 GAR1 GARNL3 GFOD1 GIN1 GJB3 GLP2R GOLGA8A GPR37 GPT GRIK1 GSTCD GTF2F1 GTF2H2B
GUK1 HCG4B HIC1 HIF3A HIGD1A HLA-DOB HMGCS1 HNF1A HOXC4 HSPA4L IGLV4-60 IK INPP4A KANSL2 KAT8 KATNIP KCNJ14 KIAA0509 KIFC3 KIR2DL2 KIR3DX1 KLHL18 KLHL9 KLRK1 KRT33B
KRT37 KRT75 KRT85 KSR1 LETM1 LFNG LIMK1 LOC100130741 LOC100131510 LOC100507619 LOC399904 LRCH1 LY9 MAK MAL MAPK8IP1 MARCHF5 MARK3 MATN1 MAX MECOM MED27 MED6 MEGF6 MMP24
MOK MRPL19 MRPL33 MTMR7 MXD1 MYC MYOG NAB2 NACA NDST4 NDUFS6 NECAB3 NENF NOP14 NUDT9 NYX OCLM ODAD2 OR12D2 ORC5 OSER1 PCCB PCDHB12 PCDHGA8 PCID2
PDCD11 PDCD5 PDCD6 PDLIM4 PEX16 PHAF1 PIAS1 PLA2G2D PLCB1 PLPPR4 PNO1 PODXL2 POFUT2 POLL PPP1R3A PPY2P PRKAG2 PRKN PRKY PRORP PSMA3 PUS7 PXN RACK1 RARB
RAVER2 RAX RBM23 RELN REXO4 RGSL1 RIOK3 RNF39 RNPS1 RPL13 RPL18 RPL39 RREB1 RTEL1 S1PR2 SACK1E SASH3 SCAND2P SCFD1 SCGB1A1 SEMA4G SETD3 SHOX SIRAL2 SIRPB1
SLC18A1 SLC22A7 SLC25A30 SLC26A1 SLC6A2 SLC9A7 SMA4 SMIM8 SMO SMOX SNAPC3 SNRNP35 SNRPC SNTB2 SPATA6L SPP2 SRCAP SSTR1 SSX1 ST6GALNAC2 STIP1 SUPT6H SUZ12P1 SYNJ2 TAAR5
TAP2 TARS1 TBC1D19 TBX6 TCF7 TECPR2 THAP11 TKT TNFAIP2 TNFRSF10C TNFRSF11B TOMM20 TOMM34 TPRA1 TRAF3IP3 TRAF6 TRAPPC2L TRIM15 TRPM3 TSEN2 TSPO TTC1 TTR TUBA8 TWNK
TXNL4A UBC ULK1 UNKL USO1 VAPA VARS1 WDR46 WDR77 WFDC2 WNT1 WNT16 ZBTB43 ZNF280A ZNF286A ZNF324 ZNF329 ZNF35 ZNF668 ZNF696 ZNF710 ZNF750 ZNF767P ZSCAN2 ZSWIM1

Down-regulated or lower (300):
SLIT3, SLC66A3, ZNF184, MORF4L2, S100A13, PEX1, IL1RN, SUMO1, PRDM9, THNSL1, TPSG1, ATP2A1, ZFYVE26, ITPKA, FGF22, PJA1, UTF1, AZGP1P1, KCTD20, AMBN, PSMB6, GIPR, ERLIN2, HMGN2, SLC52A1,
CD59, ZFR2, NTN3, KCNH1, TNS1, LOC100287483, TAF11, CXCR3, GPR6, TYRO3, SHH, MYO1F, OR3A2, MYO16, NR2C1, PCYT1B, CCN3, DGCR6L, CRY2, ARHGAP24, IL18RAP, H2BC3, GCC2, CALM2, NABP1,
ZNF606, DHX9, ST8SIA3, NDUFB2, H2BC13, STEEP1, VCX2, TRAPPC6A, ST3GAL6, CD3G, DNAJC8, GRIK2, AIP, PTPRG, ZCWPW1, NKAIN1, PLEKHF2, MED4, CTNNBIP1, ACSL6, CAVIN1, PCDH7, VRK3, ACADVL, KRT36,
H2BC15, ZIC4, ABCG2, RBPJ, H2BC9, DCTN4, SPR, RAP2C, GLI3, PDPN, POLD2, ZNF180, UBE2A, HOXD13, SNED1, ZNHIT1, DNAJC13, MBOAT7, ATRX, MAPK1IP1L, APOF, COQ7, DBI, BCL6, DCUN1D4,
GABRA2, SEMA4A, CSTF2, USP39, BTBD18, PRDM16, DSCC1, DGKI, IFT74, PYHIN1, C7, WASHC5, SIGLEC15, CENPO, PNLIPRP2, REPS2, WASHC3, SELENOT, DMXL1, MYL2, CDK17, MFAP1, VSIG10, RRN3P1, ZNF174,
TERF2, GABRA3, CUL2, ARFGEF2, CTSK, EOGT, LOC400084, GNAS, PIH1D1, VPS13C, CD5L, RPS3A, RSU1, PEX14, LLPH, PARP3, DEPP1, PIN4, SCN9A, HOXD12, ARHGEF28, SUPT3H, SRD5A3, CRACDL, SMPDL3B,
DIS3, ACAP2, CA5A, SEZ6L2, EPM2A, RNF17, CUL4B, RNFT1, FAM168A, ZNF839, HIRIP3, RUNX2, GSC2, BMP8A, SSTR5, SLTM, HSD11B2, ATF2, SLC19A3, ZPR1P1, EIF2B5, DHRS12, MUC13, ZNF345, DMD,
GPER1, FAN1, TMCO1, FSCN2, LOC729799, LMAN1L, PGK1, MDM2, H3C8, VSX1, PFN1, NECTIN3, SELENBP1, AGA, NSL1, NBN, WFDC1, TAS2R14, SIGLEC9, GLO1, TBX3, CDK10, MYO5A, PTPN1, ANP32A-IT1,
DGKB, SLC19A4P, ECH1, GLS2, F2RL1, MYNN, FETUB, ACTR1B, EPB42, BTF3P11, JUN, CERS4, MLYCD, MTERF1, GAPDH, IGHV5-78, CYP20A1, TESMIN, CENPC, GAD2, ACYP1, CLEC4M, MMP16, CRYGB, MED17,
RAB7A, CCAR2, TUT1, BTD, IL23A, PGAP3, HIVEP1, RNF113A, ASB4, TMT1A, PDAP1, RPL7A, SNX4, KCND3, MBL2, GDPD2, LMF1, SGSM2, IL12B, H2BC4, SLC25A13, E2F8, ZNF142, MGC2752, GABRG3,
PAPSS1, TNS2, ABCB4, BLZF1, GLI1, KCNJ13, TIA1, PTPRA, ESR1, CTRB2, ZNF268, NDUFB7, TRIM48, ZNF442, ZNHIT3, METTL4, PLPP3, ANKS1B, NRBP1, CFAP298, P2RY6, FAM90A1, PLEKHA5, IL5, H2BC14,
BNIP3, VPS16, JAK1, REPS1, SARS2, ARMCX4, PPP1R12B, POLR3E, DKFZP586I1420, ADGRG6, C9orf40, MYL12B, KHNYN, WSCD2, GRN, NAA60, CYP2B6, AP2B1, PSMA2, MED7, RGS11, PTGDR, MDFI, SLFN12, CSTF2T
